Gene list: Enzastaurin
Species: Homo sapiens
Database: Harmonizome dataset DeepCoverMOA Drug Mechanisms of Action
Link: https://pubchem.ncbi.nlm.nih.gov/compound/176167
Set type: drug perturbation
Association: gene-small molecule associations by differential expression of gene following small molecule perturbation
Measurement: protein expression by mass spectrometry

High expression (99):
- AXIN2 (axin 2)
- LMOD1 (leiomodin 1)
- RCAN1 (regulator of calcineurin 1)
- NPHP1 (nephrocystin 1)
- MSX1 (msh homeobox 1)
- ITGAM (integrin subunit alpha M)
- RUNX2 (RUNX family transcription factor 2)
- PCLO (piccolo presynaptic cytomatrix protein)
- TBX3 (T-box transcription factor 3)
- HMGCR (3-hydroxy-3-methylglutaryl-CoA reductase)
- MYH16 (myosin heavy chain 16)
- JAG1 (jagged canonical Notch ligand 1)
- GSKIP (GSK3B interacting protein)
- MAST2 (microtubule associated serine/threonine kinase 2)
- SYTL2 (synaptotagmin like 2)
- CHST3 (carbohydrate sulfotransferase 3)
- CTNNB1 (catenin beta 1)
- ZNF385A (zinc finger protein 385A)
- SP100 (SP100 nuclear body protein)
- DNAH14 (dynein axonemal heavy chain 14)
- MCM9 (minichromosome maintenance 9 homologous recombination repair factor)
- AJUBA (ajuba LIM protein)
- NHSL1 (NHS like 1)
- ABHD2 (abhydrolase domain containing 2, acylglycerol lipase)
- H2AC21 (H2A clustered histone 21)
- NPDC1 (neural proliferation, differentiation and control 1)
- VDR (vitamin D receptor)
- IFI30 (IFI30 lysosomal thiol reductase)
- ZNF296 (zinc finger protein 296)
- ENO1 (enolase 1)
- PTMA (prothymosin alpha)
- ZNF827 (zinc finger protein 827)
- CXXC5 (CXXC finger protein 5)
- DERPC (DERPC proline and glycine rich nuclear protein)
- RBP1 (retinol binding protein 1)
- TTYH2 (tweety family member 2)
- TXNDC17 (thioredoxin domain containing 17)
- MPZL1 (myelin protein zero like 1)
- ATP23 (ATP23 metallopeptidase and ATP synthase assembly factor homolog)
- RPL26 (ribosomal protein L26)
- SLC1A5 (solute carrier family 1 member 5)
- VSNL1 (visinin like 1)
- CUTA (cutA divalent cation tolerance homolog)
- TIMM8A (translocase of inner mitochondrial membrane 8A)
- PLA2G15 (phospholipase A2 group XV)
- ZNF436 (zinc finger protein 436)
- SLF2 (SMC5/6 complex localization factor 2)
- TRIAP1 (TP53 regulated inhibitor of apoptosis 1)
- MARCKSL1 (MARCKS like 1)
- SIVA1 (SIVA1 apoptosis inducing factor)
- SNRNP48 (small nuclear ribonucleoprotein U11/U12 subunit 48)
- MAN1A1 (mannosidase alpha class 1A member 1)
- TGFB1 (transforming growth factor beta 1)
- PAQR7 (progestin and adipoQ receptor family member 7)
- RUNDC1 (RUN domain containing 1)
- STEAP1 (STEAP family member 1)
- CD320 (CD320 molecule)
- EREG (epiregulin)
- TFAP2E (transcription factor AP-2 epsilon)
- SLC19A2 (solute carrier family 19 member 2)
- MRFAP1 (Morf4 family associated protein 1)
- ESRRA (estrogen related receptor alpha)
- EEF2KMT (eukaryotic elongation factor 2 lysine methyltransferase)
- PTPDC1 (protein tyrosine phosphatase domain containing 1)
- KLF13 (KLF transcription factor 13)
- SLC71A2 (solute carrier family 71 member 2)
- RPL10L (ribosomal protein L10 like)
- FRRS1 (ferric chelate reductase 1)
- FOXC1 (forkhead box C1)
- C15orf61 (chromosome 15 open reading frame 61)
- PPHLN1 (periphilin 1)
- CBX5 (chromobox 5)
- SEMA3C (semaphorin 3C)
- CHRNA5 (cholinergic receptor nicotinic alpha 5 subunit)
- HNRNPC (heterogeneous nuclear ribonucleoprotein C)
- ETS2 (ETS proto-oncogene 2, transcription factor)
- FAM89A (family with sequence similarity 89 member A)
- SCARA3 (scavenger receptor class A member 3)
- CDK6 (cyclin dependent kinase 6)
- PITX2 (paired like homeodomain 2)
- ZNF689 (zinc finger protein 689)
- TENT2 (terminal nucleotidyltransferase 2)
- IL6ST (interleukin 6 cytokine family signal transducer)
- GPATCH11 (G-patch domain containing 11)
- NDFIP1 (Nedd4 family interacting protein 1)
- PTP4A1 (protein tyrosine phosphatase 4A1)
- LYAR (Ly1 antibody reactive)
- C6orf62 (chromosome 6 open reading frame 62)
- NEU1 (neuraminidase 1)
- TCF7 (transcription factor 7)
- RPS25 (ribosomal protein S25)
- TEN1 (TEN1 subunit of CST complex)
- GPATCH4 (G-patch domain containing 4 (gene/pseudogene))
- AREG (amphiregulin)
- AMOT (angiomotin)
- POLR1D (RNA polymerase I and III subunit D)
- RFX2 (regulatory factor X2)
- HSP90AB1 (heat shock protein 90 alpha family class B member 1)
- FBL (fibrillarin rRNA 2'-O-methyltransferase)

Low expression (100):
ADGRV1, VSIR, MAFF, SERPINE1, GRB7, MT2A, WNT16, CYP24A1, FAM117A, CPA4, ERRFI1, SPSB3, SOD1, AXL, MYH15, PPL, SMAD3, HERC3, NEU3, LMBRD1, SLC16A6, PDCD4, GPRC5A, ARL14EPL, YPEL5,
TUFT1, PBXIP1, TACSTD2, FTL, CCDC28A, CCNDBP1, STK17A, KLHDC2, TNFRSF6B, SYDE1, MIEF2, PLCB4, PCDH1, ITGB4, EVPL, RNF181, FTH1, WBP2, FBXL2, FZD7, DUSP5, COQ8A, TNS4, STMN3, CALCOCO1,
ST3GAL6, S100A5, AKAP12, ELF3, TIMP2, TFDP2, SNCA, PLAU, MYO1E, ZER1, ALDH3B1, DUSP4, NFATC2, AHNAK2, COQ2, ABHD4, TBC1D32, ZNF740, OTC, MYBPC1, ZRANB1, ADD3, RALGPS2, RTN2, EHD2,
THSD4, HELZ2, CLDN3, IRF2, CYBRD1, ARHGDIB, ATG13, ZNF490, KCTD17, CCDC186, ULK1, IFIH1, EPB41L5, PNPLA8, ACY1, MSL3, EAPP, DAAM1, RTN1, SUN2, SEC14L1, MFSD8, UNKL, CASP4, BCAS3
